Genes Up-Regulated In HD Grade 0 Markers In Human Caudate Nucleus (HG-U133A) GSE3790
Homo sapiens, Enrichr library HDSigDB Human 2021

Study: GSE3790
Set type: gene signatures collected for Huntington's disease research
Resource: https://www.hdinhd.org/

Genes (28):
- ALDH4A1 (aldehyde dehydrogenase 4 family member A1)
- INHBB (inhibin subunit beta B)
- RAPGEF3 (Rap guanine nucleotide exchange factor 3)
- ZCCHC24 (zinc finger CCHC-type containing 24)
- TCF4 (transcription factor 4)
- TAP1 (transporter 1, ATP binding cassette subfamily B member)
- PGAM2 (phosphoglycerate mutase 2)
- KLC1 (kinesin light chain 1)
- SAA1 (serum amyloid A1)
- CXCL9 (C-X-C motif chemokine ligand 9)
- PRKX (protein kinase cAMP-dependent X-linked catalytic subunit)
- TOB2 (transducer of ERBB2, 2)
- APOL2 (apolipoprotein L2)
- ITPKB (inositol-trisphosphate 3-kinase B)
- APOL1 (apolipoprotein L1)
- TNS1 (tensin 1)
- ERBB2 (erb-b2 receptor tyrosine kinase 2)
- IFIT3 (interferon induced protein with tetratricopeptide repeats 3)
- EML3 (EMAP like 3)
- MYLK (myosin light chain kinase)
- MAP4 (microtubule associated protein 4)
- PRKY (protein kinase Y-linked (pseudogene))
- SAA2 (serum amyloid A2)
- TYMP (thymidine phosphorylase)
- PLXND1 (plexin D1)
- ROM1 (retinal outer segment membrane protein 1)
- TMEM140 (transmembrane protein 140)
- ITGB4 (integrin subunit beta 4)
